Organism: Homo sapiens
Source: Enrichr library HDSigDB Human 2021
Set type: gene signatures collected for Huntington's disease research
Resource: https://www.hdinhd.org/

Genes (1000):
ABCA6, ABCA8, ABCB4, ABCG1, ABHD17B, ABHD2, ABTB2, ACAN, ADAM12, ADAM22, ADAM23, ADAM9, ADAMTS20, ADAMTS3, ADAMTS5, ADAMTS6, ADAMTSL3, ADARB2, ADCY1, ADCY5, ADD2, ADM, ADORA1, AFAP1, AFAP1L2,
AFF2, AFG1L, AGAP1, AGPAT5, AKAP5, ALCAM, ALDH1B1, ALDH1L2, AMPD3, ANGPTL1, ANK3, ANKRD28, ANKRD6, ANKS1B, ANTXR1, APH1B, APOD, ARHGAP12, ARHGAP19, ARHGAP20, ARHGAP24, ARHGAP33, ARHGEF10, ARHGEF39, ARMCX4,
ARMH4, ASCL1, ASIC1, ASIC4, ASPM, ASRGL1, ASTN1, ASTN2, ATAD5, ATCAY, ATP10B, ATP1A2, ATP9A, ATPSCKMT, AURKA, B3GAT2, B3GNT5, B3GNT7, B9D1, BACE1, BCAN, BCAS1, BCAT1, BEND4, BEX1,
BEX2, BEX4, BFSP2, BGN, BICD1, BIRC5, BLM, BMP4, BMP6, BMP7, BMPER, BRINP1, BRINP2, BRINP3, BRMS1L, BUB1, BUB1B, C1GALT1, C1QL1, C1QL2, C1QL3, C1QTNF2, C1QTNF6, C3AR1, C5,
CA10, CA8, CACNA1A, CACNA1C, CACNB4, CACNG4, CADM2, CADPS, CALCRL, CALHM5, CALY, CAPRIN2, CASK, CASKIN1, CASKIN2, CAV1, CCDC14, CCDC18, CCNB1, CCNB2, CCSER1, CD302, CD9, CDC14A, CDC20,
CDC25C, CDC6, CDC7, CDCA2, CDCA3, CDCA8, CDH10, CDH11, CDH13, CDH18, CDH19, CDH20, CDK1, CDKN2C, CDO1, CDR2L, CENPE, CENPF, CENPI, CENPN, CENPV, CEP128, CEP41, CERCAM, CFTR,
CHADL, CHGA, CHL1, CHRNA4, CHST11, CHST15, CHST5, CHST6, CIMAP1D, CIP2A, CIPC, CKAP2, CKAP2L, CLGN, CLMP, CLVS2, CMBL, CMTM4, CMTM5, CMTR2, CNN3, CNP, CNTN1, CNTN4, CNTN6,
CNTNAP5, COBL, COL11A1, COL11A2, COL15A1, COL18A1, COL1A1, COL1A2, COL24A1, COL26A1, COL3A1, COL4A5, COL4A6, COL6A2, COL6A3, COL9A3, COLEC12, CP, CPA4, CPAP, CPXM1, CREB5, CRTAC1, CSMD1, CSMD2,
CSMD3, CSPG4, CSPG5, CTHRC1, CTNNA2, CTNND2, CTTNBP2, CUX2, CXADR, CXXC4, CYP1B1, CYP2J2, CYS1, DAB1, DBI, DBX2, DCAF12L1, DCAF12L2, DCBLD1, DCC, DCDC2, DCN, DCT, DCX, DDR1,
DENND2A, DHRS13, DIO2, DIPK1C, DLEU7, DLGAP1, DLGAP5, DLL1, DLL3, DMD, DMRTA1, DNER, DNM3, DNPH1, DOCK10, DOCK3, DOCK9, DPP10, DPP6, DPY19L3, DPYD, DPYSL3, DSCAM, DSCAML1, DTL,
DTNA, DUSP15, DZIP1, E2F8, EBF4, ECT2, EDIL3, EDNRB, EEF1A2, EFEMP1, EHD3, ELAVL4, ELOVL6, EMB, EMID1, EMP1, ENAH, ENPP1, ENPP2, EPDR1, EPHB3, EPN2, ERBB3, ERBB4, ERCC4,
ERCC6L2, ETFDH, ETV1, ETV5, EVI2B, EVI5L, EXO1, EXTL1, EXTL2, EYA1, F3, FA2H, FABP7, FADS6, FAM110B, FAM111A, FAM114A1, FAM13A, FAM169A, FAM171B, FAM180A, FAM184A, FAM3C, FAM89A, FANCI,
FANCL, FAT1, FBLN7, FBN2, FBXO7, FCHSD2, FER1L5, FGF12, FGF14, FIG4, FIGN, FIGNL1, FLRT1, FLRT2, FLRT3, FMN2, FOXM1, FPGT, FRMD5, FRMD7, FUT9, FXYD6, FXYD6P3, FZD9, GAB1,
GAB3, GABRA3, GABRB2, GABRB3, GAD1, GAL3ST1, GALNT10, GALNT13, GALNT3, GAS1, GAS2L3, GATM, GDAP1, GFRA1, GJB1, GJC3, GLRB, GLTP, GM2A, GNG12, GNG3, GNG4, GOLM2, GOPC, GPC5,
GPC6, GPD1, GPLD1, GPM6A, GPM6B, GPR137C, GPR155, GPR17, GPR37L1, GPR45, GPR85, GPSM2, GPT2, GRIA2, GRIA3, GRIA4, GRID1, GRID2, GRIK1, GRIK2, GRIK3, GRIK4, GRIN3A, GRM5, GSAP,
GSG1L, GSN, GSX1, H2AZ2, HAP1, HAPLN1, HAS2, HDX, HECW1, HELLS, HEPACAM, HIP1, HIP1R, HMMR, HR, HSPH1, HTRA3, HUNK, IFIT2, IGF2, IGFBP3, IL18, IL1RAP, IL1RAPL1, INAVA,
INHBB, INKA2, ITGA8, ITGA9, ITGAV, ITGB8, ITIH2, ITIH5, JAM2, JAM3, JAZF1, KANK1, KAT2B, KAZN, KCNA1, KCNA6, KCND2, KCND3, KCNH5, KCNH8, KCNIP1, KCNIP3, KCNJ10, KCNJ16, KCNK1,
KCNK10, KCNK2, KCNMA1, KCNQ2, KCNT2, KHDRBS2, KIAA1549, KIAA1958, KIF11, KIF14, KIF18A, KIF20A, KIF20B, KIF23, KIF2C, KIF3A, KIF4A, KIF4B, KIZ, KLHL32, KLHL5, KNSTRN, KRT1, LAD1, LAMA1,
LAMC3, LBP, LGR5, LHFPL3, LHFPL4, LIMA1, LIMS2, LINGO3, LMCD1, LMO3, LMTK2, LNX1, LOXL3, LPAR1, LPCAT2, LPL, LPO, LRCH2, LRP11, LRP1B, LRP2BP, LRP4, LRRC4, LRRC4B, LRRC4C,
LRRC7, LRRK2, LRRN1, LRRN3, LRRTM1, LRRTM2, LRRTM3, LRRTM4, LSAMP, LUM, LUZP2, LYPD1, MAGI2, MAML2, MANEAL, MAP2, MAPK7, MAPK8IP2, MARCHF1, MARCKS, MARCKSL1, MASP1, MASTL, MATN2, MATN4,
MB21D2, MBOAT2, MC4R, MC5R, MCF2, MCM3, MCM5, MCM6, MDGA2, MDK, ME1, ME3, MEGF11, MEIS1, MELK, MEX3C, MFSD8, MGAT5B, MINAR2, MIS18BP1, MKI67, MMD2, MMGT1, MMP15, MMP16,
MMP17, MMP2, MNS1, MPDZ, MPPED2, MPZL1, MRE11, MRO, MSANTD3-TMEFF1, MTMR10, MTSS2, MYBL1, MYO16, MYO5A, MYRF, MYT1, NALCN, NAP1L2, NAP1L5, NAV1, NAV3, NCALD, NCAM1, NCAM2, NCAN,
NCAPD2, NCAPG, NCKAP5, NCMAP, NDC80, NECAB2, NECTIN3, NEIL3, NELL2, NETO1, NETO2, NEU4, NF1, NFASC, NFATC2, NFYA, NINJ2, NKAIN4, NKX2-2, NLGN1, NLGN2, NLGN3, NMNAT2, NNAT, NOVA1,
NPAS3, NPTX2, NRCAM, NRG1, NRG3, NRXN1, NRXN2, NT5E, NTN1, NTN4, NTNG1, NTRK2, NTRK3, NUDT10, NUDT11, NUF2, NUP107, NXPH1, OGN, OLFM2, OLIG1, OLIG2, OMG, OPCML, OPRL1,
P2RX7, P2RY12, PABIR2, PABPC5, PACSIN3, PAK3, PANX1, PAPSS1, PBK, PCDH10, PCDH11X, PCDH11Y, PCDH15, PCDH17, PCDH20, PCDH7, PCDH9, PCDHA10, PCDHA11, PCDHB4, PCDHGB1, PCDHGC3, PCLAF, PCMTD2, PCOLCE,
PCOLCE2, PCSK6, PCYOX1L, PCYT1B, PDE1C, PDGFRA, PDGFRL, PDZD2, PDZRN4, PER2, PGAP1, PGAP4, PHACTR3, PHF6, PHLDA1, PHLDB1, PHLPP1, PHLPP2, PID1, PIMREG, PKIA, PLAAT1, PLAT, PLEKHA2, PLEKHB1,
PLK1, PLLP, PLP1, PLPP4, PLPPR5, PLS1, PLXNA3, PLXNB3, PMEL, PNLIP, PNMA8A, PNMA8B, PODN, POGK, POLD1, POMT1, POSTN, POU3F1, POU3F2, POU3F3, PPA2, PPFIA2, PPFIBP1, PPP1R14C, PPP1R16B,
PPP1R26, PPP2R2B, PPP2R3A, PPP4R4, PRC1, PRKAR2B, PRKCQ, PRKG2, PRR11, PRR36, PRRX1, PRSS23, PRTG, PRUNE2, PSAT1, PSTPIP2, PTER, PTGDS, PTN, PTPDC1, PTPN4, PTPN5, PTPRD, PTPRE, PTPRN,
PTPRT, PTPRZ1, PURG, PUS7L, PXDC1, PXYLP1, QPCT, RAB31, RAB3IP, RACGAP1, RAD18, RAD51, RAD54L, RALYL, RAP1GAP, RAP1GAP2, RASA3, RASGEF1B, RASGRF1, RBBP9, RBM11, RBPJL, RCN1, RCN3, REPS2,
REV3L, RFTN2, RFX4, RGCC, RGS1, RGS9, RHCG, RHOBTB3, RHPN1, RIMKLB, RLBP1, RMDN2, RND2, RNF144A, RNF180, RNF43, ROBO1, RPRM, RRAGB, RRAGD, RRM2, RTKN, RTKN2, RUFY3, S100A1,
S100A16, S100A3, S100A6, S100B, S1PR2, SALL3, SAMD14, SAPCD2, SCEL, SCFD2, SCG3, SCG5, SCML2, SCN1A, SCN3A, SCRG1, SDC3, SDR42E1, SEMA3D, SEMA3E, SEMA5A, SEMA5B, SEPTIN8, SERINC5, SERPINA3,
SERPIND1, SERPINE2, SETBP1, SEZ6L, SGCZ, SH3BP4, SH3D19, SH3RF3, SHC2, SHC4, SHD, SHISA2, SHISA6, SHISA7, SHISA9, SHISAL1, SIX4, SKP2, SLAIN1, SLC16A12, SLC18B1, SLC1A1, SLC1A3, SLC22A23, SLC22A3,
SLC22A6, SLC25A15, SLC25A27, SLC25A29, SLC2A12, SLC35F1, SLC41A2, SLC44A5, SLC45A1, SLC4A10, SLC4A8, SLC6A1, SLC6A13, SLC6A20, SLC7A3, SLC8A3, SLIT2, SLITRK1, SLITRK2, SLITRK3, SLITRK4, SLITRK5, SLITRK6, SLPI, SMARCA1,
SMARCD1, SMC4, SMOC1, SNAP91, SNTG1, SNX1, SNX22, SNX25, SNX27, SORCS1, SORCS3, SOWAHA, SOX10, SOX11, SOX2, SOX21, SOX3, SOX5, SOX6, SOX8, SPATS2L, SPC24, SPC25, SPON1, SPP1,
SPRN, SPRY2, SPRY4, SPSB4, SQLE, SRGAP1, SRPX2, SRSF12, SS18, SSTR1, ST7, ST8SIA1, ST8SIA3, STIM2, STK32A, STMN4, STON1, STON1-GTF2A1L, SULF1, SULF2, SUSD4, SUSD5, SYT11, SYT6, TACC2,
TACC3, TAF9B, TAFA1, TAFA2, TAFA4, TAFA5, TANC1, TBC1D32, TBC1D5, TBX18, TCEAL3, TCEAL5, TDRD7, TDRKH, TEDC1, TENM1, TEX9, TGFA, THSD7A, THSD7B, THUMPD2, TIMP4, TMEFF1, TMEFF2, TMEM100,
TMEM108, TMEM131L, TMEM132B, TMEM132C, TMEM132D, TMEM132E, TMEM144, TMEM156, TMEM163, TMEM176A, TMEM178B, TMEM179, TMEM196, TMEM231, TMEM255A, TMEM255B, TMEM35A, TMEM45A, TMEM63C, TMEM64, TMOD1, TNFAIP6, TNFRSF11B, TNPO1, TNR,
TOP2A, TOX, TPST1, TPX2, TRAF4, TRAM1L1, TRAV5, TRIB2, TRIL, TRIM32, TRIM67, TRIM7, TRO, TROAP, TSHZ3, TSPAN12, TSPAN2, TSPAN3, TSPAN6, TTK, TUB, TXNDC16, UBE2C, UBE3B, UBXN2B,
UGDH, UGT8, UHRF1, UNC13C, UNC5C, UNC79, UNC80, USP24, UST, VAT1L, VCAN, VEGFA, VIPR2, VSIG10, VSTM2B, VSTM5, VTN, VXN, WDHD1, WIPF1, WNK3, WNT7A, WSCD1, XKR4, XKR6,
XYLT1, ZBTB26, ZC4H2, ZCCHC24, ZCCHC3, ZDHHC2, ZDHHC22, ZEB1, ZFHX4, ZFP37, ZFP41, ZFP57, ZFPM2, ZIK1, ZMAT3, ZNF23, ZNF365, ZNF462, ZNF471, ZNF488, ZNF583, ZNF704, ZNHIT6, ZSWIM5, ZWILCH

Set: Top OPC-enriched Genes In Humans And Mice PMID29892006
Study: PMID:29892006
